# Sapanisertib_SNU-423

Organism: Homo sapiens
Source: Harmonizome dataset Tahoe Therapeutics Tahoe 100M Perturbation Atlas
Set type: drug perturbation
Association: gene-drug perturbation associations by differential expression of gene following drug perturbation
Measurement: gene expression by RNA-seq

Sapanisertib perturbation in SNU-423 cell line (Tahoe Therapeutics)

Increased expression (100):
VIM, CD44, AKAP12, COL6A3, TRIO, HDAC9, FTH1, IGFBP3, AGAP1, IQCJ-SCHIP1, PDE10A, KCNMA1, MAGI2, NDRG1, LDHA, GPC6, GLIS3, HIVEP2, VCAN, EEF2, FNDC3B, HMGA2, ASPH, VEGFA, IMMP2L,
ATXN1, GBE1, ZSWIM6, FRMD4A, TANC2, TNS3, ABCA1, LRRFIP1, SOD2, EXT1, ETS1, EGFR, NAV1, GRIN2A, HLA-A, DCBLD2, PLOD2, SQSTM1, ITGA2, TMEM132D, SMAD3, SFTPA2, CDH13, AFF3, EFNA5,
NAV2, BNIP3, DST, DIAPH2, RAD51B, SMYD3, RND3, PTPRK, AKT3, EEF1A1, HERC4, IGF2BP2, NFATC2, RAI14, ITGA3, SVIL, JMJD1C, IL1RAPL1, ZBTB20, GOLGB1, SEPTIN9, FMNL2, ARFGEF3, CTSB, ABL2,
C3, MYOF, ZMIZ1, PPFIBP1, MARCKS, COL5A1, ZBTB38, PALM2AKAP2, PHLDA1, UBE2E2, RUNX1, BACE2, NR3C1, ZCCHC7, PPARD, LOXL2, FNIP1, CTNNA1, VMP1, IGF2BP3, STC1, MYH9, ASAP1, PTK2, RAB7A

Decreased expression (100):
SPARC, NAMPT, GAPDH, PTMA, UGCG, IER3, TOP2A, HIF1A, WTAP, ANLN, ELL2, NUCKS1, SRGN, TPT1, WSB1, KDM3A, OGA, GNAS, RBM39, RPS24, TMSB10, KIF4A, MKI67, PNISR, ARL6IP1,
NT5C2, P4HA2, DEK, SLC25A5, CENPF, MARCHF6, TMEM123, RPS6, TPX2, EPS8, TUBB, ACSL4, TFG, CCNL1, ITGB1, SDC4, NPEPPS, HSPA5, HELZ, STRN3, ATP13A3, DIAPH3, COL1A1, ICAM1, FUS,
TSC22D2, MAP3K2, MIS18BP1, TTK, HNRNPH1, LCORL, CADM1, PRR11, PHLDB2, FBXO32, ASPM, RTN4, RPL32, WDR45B, HMGB2, POTEF, GAS2L3, ACSL3, ACTG1, SEC11A, FN1, ANKRD10, RPLP0, FHIP1A, NABP1,
HLA-B, THBS1, PHIP, RAD21, ARFGEF2, RLF, ZNF292, SMC4, TMEM41B, RPL19, RPS23, CENPE, USP3, SEPTIN7, B4GALT5, NOP58, PDPK1, TEX10, GNA13, GPRC5A, OLA1, FLOT1, RNF145, SLC25A36, FOXO3
